BA-88-HT15_1uM
Homo sapiens, Harmonizome dataset NIBR DRUG-seq U2OS MoA Box Gene Expression Profiles

Dose=1uM, Xmu-MP-1, MST1/2 inhibitor targeting STK3, STK4 (Novartis, 121499143)

Link: https://pubchem.ncbi.nlm.nih.gov/compound/121499143
Set type: drug perturbation
Association: gene-drug perturbation associations by differential expression of gene following drug perturbation
Measurement: gene expression by RNA-seq

Increased expression (32):
- MT2A (metallothionein 2A)
- CDPF1 (cysteine rich DPF motif domain containing 1)
- BUD31 (BUD31 spliceosome associated protein)
- TIMP1 (TIMP metallopeptidase inhibitor 1)
- DCXR (dicarbonyl and L-xylulose reductase)
- S100A2 (S100 calcium binding protein A2)
- VGF (VGF nerve growth factor inducible)
- POLR2L (RNA polymerase II, I and III subunit L)
- MT1H (metallothionein 1H)
- SLC25A21 (solute carrier family 25 member 21)
- RPS28 (ribosomal protein S28)
- MT1E (metallothionein 1E)
- RPL28 (ribosomal protein L28)
- MYL12B (myosin light chain 12B)
- C11orf24 (chromosome 11 open reading frame 24)
- MT1X (metallothionein 1X)
- RPLP2 (ribosomal protein lateral stalk subunit P2)
- CCDC85B (coiled-coil domain containing 85B)
- NDUFAF8 (NADH:ubiquinone oxidoreductase complex assembly factor 8)
- REEP2 (receptor accessory protein 2)
- CHMP2A (charged multivesicular body protein 2A)
- COTL1 (coactosin like F-actin binding protein 1)
- FDXR (ferredoxin reductase)
- ATF3 (activating transcription factor 3)
- CFAP46 (cilia and flagella associated protein 46)
- AVPI1 (arginine vasopressin induced 1)
- CCL3 (C-C motif chemokine ligand 3)
- DPYD (dihydropyrimidine dehydrogenase)
- MAFF (MAF bZIP transcription factor F)
- XAGE1A (X antigen family member 1A)
- BBC3 (BCL2 binding component 3)
- UBA52 (ubiquitin A-52 residue ribosomal protein fusion product 1)

Decreased expression (47):
ID1, CXCL14, SERPINH1, TPM1, COL16A1, CALB2, EDN2, KRT15, SCD, C5orf46, PDGFRB, PXMP2, MFAP2, KCNN4, DHCR7, MMP2, TAGLN, CCBE1, LMBR1, CRYAB, TUBA4A, GLS2, PDLIM1, LRRC41, FXYD6-FXYD2,
POMZP3, ZXDB, ADGRG1, WNT11, LOXL1, ARSI, ARL4C, MAB21L4, UAP1L1, SCARA3, NCAPH, METTL3, TMEM37, TNNT2, THY1, TSPAN6, HSD17B8, TANC2, UBE2E2, AP1M2, CAV1, KLK6
